Experiment: POU5F1 OE HUMAN GSE34920 CREEDSID GENE 1423 UP
Species: Homo sapiens
Database: ChEA3 benchmark signatures
Content: genes that go up after a single transcription factor is knocked out, knocked down or overexpressed (GEO study)

Genes (330):
TOMM40, PEA15, RAMP2-AS1, DNAJA1, CAB39, AIMP2, BSCL2, MCM6, ATF5, CREB1, HSP90AA1, ZNF430, KPNB1, MYL12B, PTBP1, RTCB, CLIC1, H3-3A, RPS27A, HIC2, KHDRBS1, AURKAIP1, RPL36AL, DERA, TAGLN,
YWHAZ, RPL27A, GATAD2A, NMU, INIP, ZIC2, CCR6, EBNA1BP2, EBF3, ROMO1, ALPP, PIK3R2, GLRX5, LASP1, MYL12A, ASNS, METTL13, XTBD1, PPM1G, WBP2, DNAJA3, ITPK1-AS1, EPRS1, SLC25A51, PPP2CA,
NDUFB3, PABPC4, CENPV, SRSF9, EIF1, LRRC37BP1, ANAPC13, SLC37A4, LPP, NNAT, HSD17B7, FSCN1, MARCKSL1, CFL1, HSPH1, YWHAQ, REXO4, ZSCAN10, ZDHHC22, ACTG1, CDC16, POLE4, NOP10, COX8A, TAF15,
ATP5ME, LRRC74BNL, PHGDH, RAB31, GARS1, EIF3F, RN7SL1, GNL2, UBE2M, SLC44A4, ZNF593, FER, L1TD1, FLOT2, SLC66A2, SERPINB6, THY1, SOX3, RNF7, HEXB, CDC37, GGA1, MACROH2A1, CRABP1, PGM2L1,
TMA7, SRRT, RPL7L1, RPS25, KIF1A, MFGE8, RPL26, TRIB3, NME1-NME2, RCN2, AIRE, CNRIP1, FAU, EMC4, ZYX, B4GALT5, ARPC5, CUEDC2, COX6B1, MTMR9, SQSTM1, RPS14, DYNLL1, TNFRSF21, TMSB4X,
GTF2A2, CDAN1, RND3, LRRC3B, CLC, RPA2, ESYT2, CNST, E2F5, BMS1P1, RHEB, CEBPB, SLC2A1, PNPT1, DUSP6, CDK2AP1, ZNF738, UCP1, PODXL, NIP7, TOMM34, FASN, RPL36, MAP7D1, BHLHE40,
PDCD7, TRNP1, SF3B4, ANXA1, RPL30, ACTG2, CIB1, SLC71A3P, EEF1A1, YWHAH, PRPS1, RPS7, H2AJ, SRSF2, VCL, TAF10, HDDC2, GLDC, TRMT5, SNORA12, POTEF, ZNF486, ACTB, PBX3, PPA2,
SRF, HCFC1, ODC1, ECHDC2, NIFK, EFNB2, COX5A, ZNF14, RANGAP1, CD81, RPL13AP20, DDX51, VIM, SNX3, PCSK5, OAZ1, GMDS, MRFAP1, CHCHD2, CCDC59, GLTP, PIP4K2A, LAMC1, SUGP2, POM121C,
ZMAT3, ZNF876P, RING1, ERAP2, MYH10, FERMT2, HNRNPAB, PFN1, GOLGA6L6, RPS12, DKC1, BAMBI, GNB1, RPLP2, TPM1, ADSL, GABPB2, TUG1, DUSP19, RPS24, H2AZ1, PROM1, PLSCR3, CDH2, HNRNPD,
CHCHD10, YBX3, KCNH6, SRGAP1, GTPBP4, ELAVL2, GTF3A, SET, REXO2, EIF4G2, TOP2B, PCBP1, PIN1, YWHAB, RCC2, PGRMC1, FAM177A1, VDAC3, NUDC, EPN1, HPS6, TUBA1C, REEP5, RNF125, RPS2,
CBS, IL18, NDUFS3, YBX1, PDE4C, LSM1, POLR2G, DPYSL3, FAM50A, GSTO1, PUF60, CNDP2, ZNF674, SLC16A12, HSPA8, FKTN, CTXN1, ATP6AP1, FARSB, RBM14, UQCRFS1, GRAMD1A, COL5A2, RTF2, MEGF10,
SNRPB2, DCTN2, FEM1A, GOT1, UPP1, SRRM1, ARL16, LSM2, PDCD6, MYL6, MAT2A, GNS, RRAGD, LILRB1, GTPBP6, RAN, NSUN2, ATP6V1G1, RACK1, CYC1, GJC1, TBCA, TXN, NARS1, CNTNAP2,
TKT, NSG1, ARMCX2, SHCBP1, TMEM256, CDCA5, THOC7, ASPSCR1, SPHK2, BTBD2, NAP1L4, ORC6, HGS, CNN2, FBN2, TCAF1, PSMC1, SS18L2, RPS6, ATP6V1E1, POLR2F, CCNI, CDC20, URM1, TBCB,
ALDH9A1, EIF4A3, PCLAF, PRXL2A, NMRAL1
